Norethindrone-0.08 mg/kg in Corn Oil-Rat-Liver-3d
Rattus norvegicus, Enrichr library DrugMatrix

Set type: genes differentially expressed in rat or human cells and tissues after a compound
Resource: https://ntp.niehs.nih.gov/drugmatrix/

Up-regulated or higher (306):
Pold4, Mrpl32, Sult1b1, Ugt2b15, Pah, Serp1, Ddx1, Kynu, Slc2a2, Fmo1, Sod2, Timm13, Bex3, Mrps11, LOC302085, Fabp1, Vrk3, Lamp1, Aifm1, Ssr2, Baat, Slc16a1, Hao2, Tuba1b, Pemt,
Cox7b, Ywhah, Akr1d1, Mat1a, Slc22a1, Selenop, Rpl6, Lamtor2, Hsd17b12, Vps29, Kdelr2, Tmem205, Rpsa, Ugdh, Ciao2a, Bcap31, Acp3, Cdh17, Diaph1, Cr1l, Pmpca, Pcbp1, Dnmt1, Itih4, Hsd3b7,
Timm8a1, Acadvl, Sec11c, Amfr, Sdc2, Slc37a4, Atp5mc1, Nit2, Cyb5a, Rps8, Amacr, Rnf10, Gclm, Shmt2, Decr1, Txnip, Sult1e1, Lcat, Eif2s2, Pnp, Fgb, Prdx1, Perp, Prdx4, Katnbl1,
Ssr3, Ubqln1, Rdh10, Aldh6a1, Gsta2, Ccdc126, Cd302, Vdac3, G0s2, Cib2, Cd14, Kcna2, Hikeshi, Fbxo9, Ctsc, Slc10a1, Mif, Stac3, Ran, Gdi2, Prkd3, Rpl23, Got2, Mgst1, Kdm5b,
Pfkfb1, Acadm, A2m, Pcca, Ndufb5, Rps20, Cpq, Txn1, Hsd17b10, Nedd8, Hypk, Tspan12, Rps10, Chordc1, Cyp2c22, Isca2, Mal2, Gstt3, Pck1, Ndfip1, Pdia4, Gars1, Adi1, Pacc1, Ttn,
Timm21, Mrpl16, Khk, Nnt, Psmb3, Lypla1, Cela1, Adss2, Psma2, Ppcs, Gk, Ndufa5, Itih3, Nme2, Uqcrc2, Creld2, Ndufaf8, Gclc, Maob, Tmub1, Tmed2, Gnmt, Rbm8a, Serpina3m, Csad,
Ndufs2, Alb, Sult1a1, Lamtor4, Xpo1, Bkgd, Rida, Ifngr1, Manf, Mtch2, Akr1a1, Tmt1a, Tmem150a, Tsc22d1, Psph, Sparc, Selenof, Cmbl, Slc25a33, Rexo4, Hadhb, Hprt1, Cisd1, Ndufa10l1, Lrp11,
Dnaja2, Ephx1, Mrpl15, Cdo1, Bckdhb, Ndufv2, Ugp2, Lgals8, Uqcrh, Fbxw5, Chpt1, Gstm1, Hadh, Yipf1, Rps11, Cpt1a, Tmem97, Cyp1a2, Smim14, Psmb2, Atp5f1c, Insig2, Tmem256, Havcr1, Aadac,
Rdh16, Gamt, Spcs3, Cltc, Mrpl41, Sec23b, Mrfap1, Tacr1, Mcee, Cyp3a23-3a1, Fabp7, Tor1a, Cth, Glyatl2, Churc1, Rrp7a, Stard7, Map2k5, Upb1, Pxmp2, Adra2b, Tm9sf2, Serpina10, Akr1c3, Dhtkd1,
Pmvk, Enpp2, Tmbim6, Tmem176a, Acat1, Spon2, Fahd2a, Nipsnap1, Adora1, C13h1orf115, Tbca, Prph, Rpl39, Slc19a2, Crym, Gc, Mrpl17, Mrpl53, Rpl35a, Plg, Timm23, Aadat, Dio1, Fahd1, Ldhd,
Fkbp11, Mrps33, Hp, Smpdl3a, Rpl32, Myd88, Cyp3a18, Asgr1, Scp2, Cycs, Mpc1, Icam1, Asic3, Tgoln2, Mrps16, Rab29, Cmpk1, Nrep, Ldhal1, Pgrmc1, Tram1, Hsbp1, Vps51, Gch1, Sdf2l1,
St3gal6, Ces1c, Chmp5, Apoa1, Ninj1, Vtn, Adhfe1, Ddc, Orm1, Bsg, HSD3B, Rpl10, Cxcl9, C4bpa, Ndufb7, Akr7a3, Auh, Atp5f1a, Cyp2a2, Cyp2c11, Sdf4, Serpina3n, Cops9, C17h6orf62-ps1, Aldh3a2,
Psmc1, Abcb11, Spp2, Mdh2, Mbl1, Acaa2

Down-regulated or lower (294):
Tob2 Popdc2 Avpr1a Hal Canx Fads1 Fmo5 Plbd2 Junb Serping1 Ppp3ca Ang Aspg Rtcb Cdc50a Atp6v1c1 Cxxc5 Smad5 Slc40a1 Arhgef3 Rbm48 Tnfrsf9 Nr1h4 Hmga2 Tmed7
Adipor2 Ndufa3 Mst1 Pon1 Rpl12 S100a16 Zfp36 Plaat3 Helz2 Mrps5 Acss2 Fcgrt Lrp6 Mrps12 Rdh7 Plk2 Icam2 Rpl29 Polg2 Zfp513 Ntmt1 Cavin3 Slc25a45 Slc22a18 CES5
Wbp2 Sec11a Nfib Macrod1 Psmd2 Ei24 Phb2 Inpp5b Klkb1 Slc25a30 Prlr RGD1565157 Atp1b1 Ehhadh C1qc Gjb1 Atp5pb Hrg Tcp1 Mtdh Rps17 Pdcd6ip Klf6 Stt3b Abhd2
Fbxo7 C4bpb Rps3a Tubb4b Apoa5 Rnaset2 Cp Med1 Sc5d Fah Btbd2 Dgat2 Swi5 LOC120101643 Notch2 Fos Hpn Ctsl Jun Adora3 Crat Cnot8 Tmem135 Nudt4 Trim28
Cul3 Tln2 Psmb10 Clk4 Psmg1 Enpep Znrf1 Unc93b1 Cd63 Cyp2e1 Ndufs7 Klf9 Hspa8 Pcsk7 Wbp1l Cpa1 Psmd5 Pts Cyp51 Nr0b2 Hspa5 Gck Clu Nlgn2 Rrbp1
Abcc2 Mpnd Adh1c Thnsl2 Ier2 Urah Gadd45a Glod5 Hsd17b2 Pgap6 Col4a1 Hacd2 Plin3 Pigr Vkorc1 Acy1 Faap24 Fbp1 Pgrmc2 Crb3 Plpp3 Gsta3 Tpt1 Arf5 Alcam
Pecr Gbe1 Apoc1 Ppp1r3c Zfp36l1 Mlycd Apoa2 Id2 Pdk4 Sat2 Ibsp Abcc6 Arhgef7 Copz1 Ahcy Msl2 Srrm2 Apcs Akr1c14 Glul Clp1 Inhbe Pitpnb Nme1 Nsmaf
Acaa1b Eef2 Ccdc80 Pgam1 Mfsd2a Prodh2 Nsdhl Sdhb F5 Gnpnat1 Srd5a1 Snrnp25 Cyp2c6 Btg2 Fads2 G6pc1 Msmo1 Cops4 Cxcl12 Hsd17b6 Atp5mc2 Slc25a25 Cox5a Comt Tpcn1
Ebp Rbp1 Pgap2 Dpys Abi1 Sgta Cideb Ddhd1 Gdf15 Atg101 Smpd1 Tat Atf3 Rps15 Mmp2 Pkdcc Use1 RGD1564906 Hnrnpm Rnf130 Sumo3 Unc5a Ca3 Npc2 Cfi
Zfhx4 UGT1A6 Irf2bpl Ddx6 Sult2a1 Hmgcs1 Mtarc1 Coq7 Dpp4 Zbtb7a Papss2 Rarres2 Secisbp2l Sptbn1 Rpl10a Ube2b Azgp1 Lman1 Nme3 Pklr Cd36 Lhpp Mrps35 Serpina3c Il33
Ftcd Ccl6 Kmo Napa Cdip1 Mrpl30 C1qb Carhsp1 Atp2b1 Retsat Acox2 Acsl1 Slc39a8 RGD1561181 Banf1 Tyrobp Tars1 Srsf11 Mgat3 Mag Acsl4 Ndufb10 Pttg1ip Sert1 Serpina11
Acly Cd74 C9 Apoe Egfr Mtarc2 Rnf103 Psme1 Chst10 Onecut1 Igfbp2 Vegfa Bag3 Fth1 C5l1 Gda Jpt2 Myh9 Eci3
